Organism: Mus musculus
Source: Enrichr library RNAseq Automatic GEO Signatures Mouse
Set type: genes differentially expressed between conditions of a GEO RNA-seq study

Up-regulated or higher (249):
Apln, Rnf152, Clstn3, Smoc1, Pxk, Chpt1, Zfp874a, Gvin3, Gpr183, Rps18, Fbn1, Ech1, Myo18b, Cldn34c1, Ccnd2, Acaa1a, Tmem98, Crim1, Prdm16, F2r, Abraxas2, Gm6750, Pafah2, Rab23, Rps3a1,
Ctsg, Greb1, Zfp125, Abcb8, Ints6, Nrp2, Hmga1, Tmem82, Xrcc3, Trem3, Susd5, Rps7, Tox, Gjb3, Rnf144a, Slc25a12, Slc9a8, Matk, St8sia4, Ifi209, Dglucy, Nxpe4, Rsph3b, Trak1, Ablim1,
Glrp1, Iba57, Elk3, Rnf43, Pcdhgb7, Slc37a4, Ogdhl, Fbln1, Met, B3galt1, Mapkapk3, Tceanc2, Scin, Macrod2, S1pr3, Prr5, Clec2f, Grk3, Qtrt1, Nebl, Plekhh2, Tap1, Ptprt, Adgrb1, Spon2,
Ppp1r3e, Krtcap3, Msi2, 2900026A02Rik, Map4k1, Anks1, Ctbs, Dapp1, Ppa2, Dynlt1b, F7, Hmgb1-ps2, Hvcn1, F2rl2, Bnip1, Trim5, Lamc1, Rnps1, Vat1, Oip5, Trim12a, Phtf1, Mettl6, Alg1, Cpt1a,
Mab21l2, Spag7, Stfa1, Clec11a, Fhit, Rbm20, Itgb2l, Ncoa4, Smad1, Egln3, Rassf10, Ralgps2, Bace1, Def8, Chd9, Cfap74, Rps2, AI413582, Slc22a3, Igll1, Chrac1, Ahcy, Ramp1, Fam20c, Pink1,
Papss2, Eps8l1, Sema4d, Fbxo44, Bahcc1, Hmces, Poc1a, Glra3, Mcrs1, LHFP, Gja1, Lmo2, Xylt1, Erbb3, Cdc73, Eno1, Capza1, Angpt1, Dnajc6, Oxsm, Ccno, Pik3ip1, Osbpl3, Gabrd, Adss1,
Ptprk, Il31ra, Pcdhga12, Hk3, Abhd10, Flt3, Dixdc1, Chsy1, Samd4, BC028528, Nt5c2, Mzf1, Fads6, Pop4, Serpinf1, Zcchc14, Ppp1r14c, Prex1, Nudt7, Ffar2, Nxpe1-ps, Gpr160, Lpar2, Sh3pxd2a, Arhgef18,
Cd48, Adhfe1, Zbtb8a, Lmo1, Nlrp1a, Snapin, Miip, Kcnq3, Serpina3g, Aldh1a7, Snapc1, Cbl, Pcsk9, Bex6, Gdf11, Gcnt4, Col4a1, Dars1, Pdlim1, Vamp3, Zfp268, Wiz, Zfp827, Dynlt5, Rps6ka2,
Mospd3, Galnt3, H2-M3, C2cd4a, Timd2, Macroh2a2, A630001G21Rik, Sgsm1, Pecam1, Rgs18, Mid1, Wdfy1, Cercam, Slc66a3, Nopchap1, Znf41-ps, Anxa9, Sfn, Celsr1, Frzb, Arhgap35, Hnrnpd, Thrb, Sgip1, Rinl,
Atp1a2, Hacl1, Fgf10, Eya1, Pakap, Hmgn2-ps, Ly75, 6330549D23Rik, Tmem254, Rgs7bp, Il2ra, Ash2l, Akr1c12, Rps9, Wdfy4, Chpf2, Cd59b, Pkig, Tor3a, Tmed1, Itga6, Tns4, Chtop, Psmb5

Down-regulated or lower (250):
2810025M15Rik, 5730409E04Rik, A930004D18Rik, Acaa1b, Adam23, Adgrd1, AI854703, Prg3, AK157302, Als2, Arhgap28, Arhgap5, Arl4d, As3mt, B9d1, BC002163, BC026585, BC117090, Btnl2, Ca4, Hpca, Capza1-ps1, Cbr1b, Cbx4, Ccdc8,
Ccnb1ip1, Ccne1, Cd1d2, Cd63, Cd79b, Cebpd, Cers4, Clec2g, Clu, Col6a6, Cox6b2, Csn2, Ctnnbip1, Ctse, Cygb, Cyp2j6, Dagla, Dok2, Donson, Ear1, Ear6, Egr1, Ehhadh, Eid3, Eif5a2,
Eif5al3-ps, Eno1b, Erg, Exoc3l, Extl1, Fah, Fam234b, Fcnb, Fmo1, Fos, Fzd1, Gatm, Gch1, Ghr, Glo1-ps, Gm10036, Gm10182, Gm10243, Gm10263, Gm10709, Gm11483, Gm11645, Gm11735, Gm11892, Gm11977,
Gm12099, Gm12420, Gm12444, Gm12901, GM13225, Gm13410, Gm13841, Gm14094, Gm14165, Gm15195, Gm15372, Gm15583, Gm15603, Gm15645, Gm15703, Gm16380, Gm16510, Gm18551, Gm19587, Gm20472, Gm31520, Gm3375, Gm3508, Gm4742, Gm4989,
Gm5150, Gm5288, Gm5292, Gm5828, Gm5855, Gm5874, Gm6047, Gm6123, Gm6166, Gm6368, Gm6594, Gm6685, Gm6916, Gm7125, Gm7224, Gm7291, Gm7334, Gm7407, Gm7463, Gm7694, Gm7809, Gm7823, Gm7889, Gm7993, Gm8022,
Gm8199, Gm8210, Gm8420, Gm8602, Gm8730, Gm9625, Gpr141b, Gspt2, Gvin-ps3, Gvin5, H2-K2, H2-Q1, H2-Q4, H2-T10, H2ac1, H60b, H60c, Hdac1-ps, Hemk1, Hmga1b, Hoxa10, Hspa2, Hyi, Ier2, Il11ra3,
Inppl1, Kazn, Klf4, Las1l, Lipo3, Lrmda, Ly6g5b, Mical2, Mink1, Mknk2, Mkx, Mlf1, Mrpl48-ps, mt-Nd3, Ncmap, Ncoa4-ps, Neo1, Nlrp1b, Noxo1, Nudcd3, Oaf, Olr1, Orm2, Pax8, Pcna-ps2,
Phf20-ps, Phyhip, Pik3c2g, Pla2g7, Plekha8, Ppfibp2, Ppihl, Ppp1r36dn, Ppp1r3f, Prg2, Ptk2, Rab38, Radx, Rasal3, Rex2, Rnaset2a, Rnf26rt, Sag, Rnps1-ps, RP23-179K7.3, RP23-313J14.7, RP23-74O12.6, RP23-74O12.8, RP24-176A1.3, RP24-229E19.1,
RP24-380D10.4, Rpl15-ps2, Rpl15-ps6, Rpl35a-ps2, Rpl35a-ps3, Rpl35a-ps4, Rpl35a-ps6, Rplp0-ps1, Rps13-ps1, Rps15a-ps8, Rps18-ps3, Rps18-ps6, Rps2-ps10, Rps3a2, Rps3a3, Rtraf-ps, Serpina1a, Serpina1b, Sirt1, Skida1, Slbp, Slco4c1, Snrpn, Sox13, St6galnac1,
St6galnac2, Tanc1, Tbc1d23, Tcaf1, Tcaf2, Tceal8, Tdrkh, Tlcd2, Tlr6, Tpgs2, Ttc39a, Tut4, Ubqln2, Ugt1a8, Vcam1, Xlr3a, Xlr3b, Xlr4a, Xlr4b, Xlr4c, Zc4h2, Zfp459, Zfp534, Zfp709, Zfp981

Gene list: Transcriptome Cdc73 Deletion Aml GSE90136 1
Study: GSE90136
